Organism: Rattus norvegicus
Source: Enrichr library TG GATES 2020
Set type: genes differentially expressed in rat or human cells and tissues after a compound
Resource: https://toxico.nibiohn.go.jp/english/

Genes (55):
- Akr1c1 (aldo-keto reductase family 1, member C1)
- Akr1c12 (aldo-keto reductase family 1, member C12)
- Ammecr1l (AMMECR1 like)
- Bcl6b (BCL6B, transcription repressor)
- C11h21orf91 (similar to human chromosome 21 open reading frame 91)
- Cish (cytokine inducible SH2-containing protein)
- Clec2l (C-type lectin domain family 2, member L)
- Coq10b (coenzyme Q10B)
- Cstpp1 (centriolar satellite-associated tubulin polyglutamylase complex regulator 1)
- Ctdspl (CTD small phosphatase like)
- Cyp4a8 (cytochrome P450, family 4, subfamily a, polypeptide 8)
- Dusp6 (dual specificity phosphatase 6)
- Fam111a (FAM111 trypsin like peptidase A)
- Gadd45a (growth arrest and DNA-damage-inducible, alpha)
- Gadd45g (growth arrest and DNA-damage-inducible, gamma)
- Glcci1 (glucocorticoid induced 1)
- Got1 (glutamic-oxaloacetic transaminase 1)
- Hnrnpa2b1 (heterogeneous nuclear ribonucleoprotein A2/B1)
- Idi1 (isopentenyl-diphosphate delta isomerase 1)
- Ier2 (immediate early response 2)
- Ifit2 (interferon-induced protein with tetratricopeptide repeats 2)
- Ildr2 (immunoglobulin-like domain containing receptor 2)
- Krt6c (keratin 6c)
- Lrp5 (LDL receptor related protein 5)
- Lyst (lysosomal trafficking regulator)
- Mab21l3 (mab-21 like 3)
- Mal2 (mal, T-cell differentiation protein 2)
- Msmo1 (methylsterol monooxygenase 1)
- Mtmr7 (myotubularin related protein 7)
- Nat8 (N-acetyltransferase 8)
- Net1 (neuroepithelial cell transforming 1)
- Nfe2 (nuclear factor, erythroid 2)
- Osgin1 (oxidative stress induced growth inhibitor 1)
- Otub2 (OTU deubiquitinase, ubiquitin aldehyde binding 2)
- Pde4b (phosphodiesterase 4B)
- Pptc7 (protein phosphatase targeting COQ7)
- Ptprf (protein tyrosine phosphatase, receptor type, F)
- Pyroxd2 (pyridine nucleotide-disulphide oxidoreductase domain 2)
- Rec114 (REC114 meiotic recombination protein)
- Rell1 (RELT-like 1)
- Rgs3 (regulator of G-protein signaling 3)
- Serpina7 (serpin family A member 7)
- Sgk1 (serum/glucocorticoid regulated kinase 1)
- Slc25a25 (solute carrier family 25 member 25)
- Snrnp48 (small nuclear ribonucleoprotein U11/U12 subunit 48)
- Spink1 (serine peptidase inhibitor, Kazal type 1)
- Sult2a2 (sulfotransferase family 2A, dehydroepiandrosterone (DHEA)-preferring, member 2)
- Thoc5 (THO complex subunit 5)
- Thrsp (thyroid hormone responsive)
- Tnfsf13 (TNF superfamily member 13)
- Trim24 (tripartite motif-containing 24)
- Tspyl4 (TSPY-like 4)
- Wfdc2 (WAP four-disulfide core domain 2)
- Wsb1 (WD repeat and SOCS box-containing 1)
- Zfp207 (zinc finger protein 207)

Gene list: 24hr labetalol
